NCF2
Homo sapiens, Harmonizome dataset LINCS L1000 CMAP CRISPR Knockout Consensus Signatures

neutrophil cytosolic factor 2. This gene encodes neutrophil cytosolic factor 2, the 67-kilodalton cytosolic subunit of the multi-protein NADPH oxidase complex found in neutrophils. This oxidase produces a burst of superoxide which is delivered to the lumen of the neutrophil phagosome. Mutations in this gene, as well as in other NADPH oxidase subunits, can result in chronic granulomatous disease, a disease that causes recurrent infections by catalase-positive organisms. Alternative splicing results in multiple transcript variants encoding different isoforms. [provided by RefSeq, Jun 2010] (NCBI Entrez Gene Database, 4688)

Link: https://ncbi.nlm.nih.gov/gene/4688
Set type: gene perturbation
Association: gene-gene associations by differential expression of gene A following perturbation of gene B
Measurement: gene expression by L1000 assay

Increased expression (250):
GNAS, EIF1AY, RPS4Y1, NR4A2, ATF3, SIK1, COL11A1, MAPKAPK5, VLDLR, KDM5D, PRAME, ABLIM1, FOSB, ZNF331, CRIP1, SLC2A3, FN1, ZSCAN18, CDH1, RRAGD, NEBL, STC1, BEX4, PLCB4, DDX3Y,
RGCC, IRS2, SAT1, ASAP2, TOB1, WSB2, DENND5A, ZBTB10, LEF1, LIMCH1, POSTN, TAOK3, CHD7, PLAUR, VEGFA, TSPYL5, CCN2, NBPF10, ALDH5A1, CELSR1, ACKR3, TPPP3, NTRK2, PRKAR2B, ZBTB35,
CST1, PTP4A1, AHNAK2, GREM1, DOCK9, C5AR1, TRPS1, SLC19A2, EPCAM, CA12, MATN2, THBD, CRISP3, RGS16, CCNA2, RCAN1, RGS5, LXN, LAMP3, NR4A1, KLF4, PFN2, KRT18, MAGEA3, YBX3,
MAP7, VIM, CRY1, BEX3, BAG3, XPNPEP1, ASPN, CD83, MYLIP, SHTN1, SOBP, TNFAIP6, OGFRL1, HOXC10, HMOX1, IGF1R, SPARC, CKAP4, PDGFRL, BHLHE41, KCNJ2, KLF9, ADD3, CYP4B1, SPG11,
USP9Y, MAP9, AUTS2, PATZ1, APOLD1, MBL2, PTK2, CTSZ, HNRNPA1, MLF1, COL5A2, NID2, CD55, RTCA, ATP2A2, HBEGF, CXCL1, IL6R, SLC20A1, COL15A1, TNFAIP3, SLC35F2, CLGN, PIK3CB, MAP4K4,
PPP1R13B, UAP1, RGS10, PPP1R15A, SOX4, ASAP1, ABCC4, CNN3, SLC48A1, PAPSS1, GNA13, TOMM20, GREB1, ZC3HAV1, LPAR1, UCP2, UCHL1, MYH9, KLHL24, MCAM, PELI2, FOXN3, LRP8, PIGA, INHBA,
CXCL3, ITPKB, CD9, EMP1, ADAMTS1, TARBP1, RASSF2, ENAH, FRS2, SMARCA2, RIT1, APLP2, COG5, WIPI1, SLC7A11, MGP, SFRP1, CLDN3, CRABP1, CADM1, PCDH9, AHCYL1, COL4A1, CSRP2, BACH2,
AHCYL2, FOSL2, TRAF3, DUSP14, RABGAP1L, COL9A2, TWIST1, ACBD3, KDM7A, KRAS, KDELR3, TSC22D1, RIPK2, LAMB1, TACC2, TCTA, LTA4H, MYOF, ZDHHC11, MIR22HG, CD93, FOSL1, RAB5B, COL6A1, MICAL2,
AFF1, PUS7, SMURF2, AFF4, TUBA1A, TLCD3A, HSPA1A, ABHD4, GOLGA3, MFSD12, FNDC3B, TUFT1, YWHAZ, MYCBP2, CEMIP2, GEM, JARID2, NOTCH3, ZNF652, ECPAS, SLC26A2, KDM5B, TBX3, HIVEP1, SERPINI1,
CAPRIN1, MMP11, SERPINB8, RANBP9, NKAPD1, ARG2, NAPG, FCGBP, TAL1, NOLC1, GCLC, PRKDC, GADD45A, TRIM44, TUG1, COPB2, MYRIP, TTC3, SSH1, MECOM, PFKP, CBX1, SLC16A4, PPM1H, SEH1L

Decreased expression (250):
XIC, SNAP25, JCHAIN, PLK1, C7, CXCL12, DCN, CARHSP1, HPGD, HOXB2, EIF5A, IGFBP2, TARP, LGALS13, IFITM1, MT1E, NR2F1, OAZ1, DNAJA3, ENPP2, CAV2, CD320, SDC1, CXCL13, NEFH,
RARRES2, POLE2, PDGFRA, CA2, STMN2, DES, AKR1C1, PXMP2, ZNF589, BSG, IFITM2, DSE, FPGS, RPS5, CCL5, CD53, ANXA10, DCXR, UGT2B15, ADH1B, AKR1C3, C1R, MDFIC, PYCARD, LST1,
LEPR, IL2RB, ID2, ADH5, ACTC1, GATM, CDCA3, CDC42, COQ8A, C1QA, C1QB, ERI2, ISG15, GRWD1, LPAR6, PPP4C, TFPI, DCTPP1, ACD, MMP7, PPP1CA, CCR5, S100A8, FGFR3, AKR1C2,
NKG7, NCAPD2, CAV1, C4BPA, TUBA4A, MT1F, CRYM, RFC2, CFH, RNF167, ALOX15B, MT1G, ORC1, NDUFS7, DEFA4, QPRT, SEPTIN10, ID1, DTYMK, TMSB15A, GZMB, MKI67, BST2, AKR7A3, CYP2A6,
GPM6A, HBD, LSR, TM4SF4, AURKB, CASP10, APOC1, FST, CAMP, HMGCS2, SCAND1, MT1HL1, MS4A6A, HSD11B1, DMD, RB1, MZB1, NDUFAB1, CALHM2, FCGR2B, ABHD17A, LSM7, GPX4, CCND2, LGALS1,
MYDGF, HSD17B2, AGT, PRDX4, DPYD, TECR, FXYD1, PHTF2, TGFB1, P3H2, ADIRF, CD52, GLS, IFI30, PKMYT1, IFITM3, JPT1, CLU, SLC37A4, DDIT4, CDO1, CRP, TXNIP, AOX1, AMH,
PLIN2, RELN, HOXB6, NPTX2, HOPX, ARL6IP1, ATP5F1D, LGALS4, VSNL1, ADH1C, PGAM1, BLNK, SST, KLHDC3, SORBS3, EMP3, PRF1, LUM, EMP2, UGT2B28, PLXNB2, VKORC1, ENG, CHN2, IL17RB,
C9, GNG4, PID1, TNNT1, FEZ1, CISH, AIF1, TK1, MOXD1, SSR4, CCR2, CDC34, SPINK1, DNASE1L3, FADD, PTGIS, TIMP1, SIVA1, NR2F2, CD300A, CCL20, SFN, PRDX2, SUPV3L1, SPCS3,
H1-10, TXNDC9, CDC42EP3, SRGN, FSD1, ECI1, VAMP5, CYBA, IGF2BP3, KIF2C, DHRS3, PRIM1, SAA4, SDF4, FXYD5, CD38, MICU2, FXYD6, TMEM176B, ABCA8, TIMM13, C2orf72, MYBL2, RPL29, UGP2,
GNAO1, KIF20A, HBB, IGF1, SNRPB, PUDP, LMNB2, BCAP31, ANXA4, PAFAH1B3, GPAA1, HMOX2, FBP1, EIF1AX, PTGES, NUDT1, RTN2, PIMREG, ALDOB, GNLY, CDCA8, STAT4, HAMP, IFIT5, DDX11
